# CPC006 VCAP 6H-dorsomorphin dihydrochloride-10.0

Organism: Homo sapiens
Source: Enrichr library LINCS L1000 Chem Pert
Set type: genes differentially expressed after treatment with a drug or compound
Resource: https://clue.io/

Up-regulated or higher (180):
SCAMP4 PPIB TBC1D1 NOTCH1 STUM OPLAH THY1 CLIP1 SYK WSB1 PTMA ASPH ANKS1B POLE2 CPNE3 HSPA14 RHPN1-AS1 NR0B2 AKR1C3 DDX28 BATF GTF2H2B GOLGB1 MAPKBP1 BEX4
CLN5 ZNF329 CHML MDN1 ING1 ATP5PF ATP5PO ATP2B1 ACADL AKR7A2 PDK3 CAPN9 ALOX5AP CBFA2T2 ATP6V1F BCL10 KCND3 NPRL3 ENSA TAF4 MAP4K5 REG1CP ETF1 RAF1 ALDH7A1
ATXN10 BLVRB GOLGA1 RTN3 SGF29 PIGC LAMB4 PROM1 KCNMA1 COL1A1 NR2F6 BAHCC1 CMPK1 HNRNPA3 CASQ2 CALD1 ASB4 ABL1 DLGAP4 BIK ETS2 RAB3GAP1 INF2 SOS2 CALM3
EPHA3 INPP4B PNOC ARHGAP11A DNAJC9 MTCL1 CACNG5 CLN8 AQP1 ATP1B2 CLCNKB PRDM2 PGRMC1 SEC23A NR2E3 EHD1 ZNF83 TRIM13 NAXD NR0B1 PTPRC PYY CEP68 CLU ARHGAP12
XBP1 RAD51C C1QA ITCH DTNA ATP2A3 CCR1 ATXN2L TGFB2 NALF2 PGGT1B ZNF862 NEU2 CFAP45 SPAG7 CTAGE11P RASGRP2 AGER GLUL LOX CBLB PLXND1 AHCYL2 CRB1 NOP14-AS1
ADH5 INVS MIA2 AKR1B1 FRMD4A TSSK2 BBIP1 IGHM ACKR4 C1orf54 AOX1 IGFBP1 COPS8 RNF34 SYNRG DDB2 DSG2 EBF2 PPP1R9A KNL1 CCL18 CYP2A7 C6orf47 ANKRA2 CRISP1
CCNC DLGAP1 FBXL12 HDC EP400 KAZALD1 TEDC2 FHL2 KIR3DL1 OSBPL3 CLDN7 CACNA1C AGO2 EDEM3 IPO7 PPP2R5D DICER1 NRP1 ITGB4 FXYD5 DPT PSG1 EPS8L1 CASP10 ATP6V0C
DLEU2 LHCGR DYNC1LI2 IL22RA1 PTPN18

Down-regulated or lower (170):
GRM4, CTSD, CNOT4, WASHC4, PLS3, AMELX, OXLD1, HS3ST1, GHITM, LYRM1, DLEU1, ADM, AKT1, GPR22, ERGIC3, ABR, OXSM, MAP3K4, GABBR1, ZNF586, CPN2, ATP6V0A1, PKP1, ARAP3, PGRMC1,
HSP90AB1, CSNK2A1, DMAC2L, GPX7, FERMT2, ARL1, CDC16, FASTK, GPR161, NENF, FGF2, PPOX, PRR5, EGFR, PSME2, GARRE1, CCNK, EIF2B1, DCAKD, APEH, GARNL3, SLC3A2, RPN1, SNHG20, PLXNA1,
FPR3, ABCA4, BNC2, GCAT, NUP133, DGKZ, IQSEC3, SESN1, FH, ADGRB3, ATP8B4, ADD3, NRAS, CORO2A, CD81, GCNT3, RERGL, CDC42, IL1B, SEC61A2, CRY1, CROCC, CAPZB, EGR4, DEGS1,
GNAT1, PAFAH1B3, PLA2G15, CDC37, HDDC2, MYDGF, CCT5, GAP43, FXR2, SNTB2, TRAM2, ICAM3, HROB, HES1, AGK, PAICS, LIPA, DAD1, COASY, GRIN1, SMC1A, GFER, CHIC2, COPB2, CTBS,
GBE1, CDKN2D, HK1, HPN, HNRNPH2, BACH1, RNASEH2A, HOXD10, GABRG2, RFX5, CDK9, ATP2C1, FXR1, BICD2, GK, TPD52L2, STAT5B, ATRN, UBE2A, FBXW12, PCM1, VPS28, CARD10, TCF20, NPC1,
BIRC3, IQGAP1, SSTR3, GTF2E2, HEMK1, GDI2, B3GALT1, ANO10, ARF1, NIBAN1, DNAH9, RPS6KA1, CLASP2, VAPB, CSPG4, COPZ2, PSMG1, PLP1, EVA1B, CYP2A7P1, FAM13A, HPRT1, HOPX, DHX16, IFT74,
CCDC28A, KLK13, IFT122, USP1, GABPB1-IT1, ADSL, TRAPPC6A, ASB1, COA1, MYO10, ATP5PD, DNAL4, TMEM243, PRDX6, ANGEL2, TBC1D30, APP, CANX, RPL31, COG7
